Organism: Homo sapiens
Source: Enrichr library LINCS L1000 Chem Pert
Set type: genes differentially expressed after treatment with a drug or compound
Resource: https://clue.io/

Up-regulated or higher (69):
PTPRC, ASF1A, CRTC3, DNAH9, PROS1, CRBN, ESR1, ABCE1, IGHM, L1CAM, SORBS3, ITSN1, PTK2B, ANXA2P2, CRY2, KLK13, CCKAR, SMNDC1, CRYGC, HADHA, KNG1, CDH4, DICER1, CCDC22, APOOL,
TP53BP1, HSPA13, LIMCH1, USP14, DTL, EDA2R, ANXA2P1, COX7B, RAC2, TRIM13, HFE, FUBP1, AMIGO2, SOX11, DKC1, CD81, DPT, BCAT2, COX7A2, CDKN2D, BTBD2, APIP, IQGAP1, CYLC1, CEP97,
ITGB5, ABCD3, TRAPPC3, RECK, FDFT1, ZNF451, KCNK7, OR10J1, CDHR1, NUS1P3, CEP135, KRAS, ITGB6, HK1, ERGIC3, GARRE1, AKR1A1, MAU2, AURKA

Down-regulated or lower (32):
- ADCY2 (adenylate cyclase 2)
- ALG8 (ALG8 alpha-1,3-glucosyltransferase)
- ARSD (arylsulfatase D)
- C1orf35 (chromosome 1 open reading frame 35)
- CALU (calumenin)
- CAPN9 (calpain 9)
- CD7 (CD7 molecule)
- CDK10 (cyclin dependent kinase 10)
- CEP57 (centrosomal protein 57)
- CLDN15 (claudin 15)
- COCH (cochlin)
- CYP51A1 (cytochrome P450 family 51 subfamily A member 1)
- DSG2 (desmoglein 2)
- DSN1 (DSN1 component of MIS12 kinetochore complex)
- ECEL1 (endothelin converting enzyme like 1)
- EPOR (erythropoietin receptor)
- ETAA1 (ETAA1 activator of ATR kinase)
- GPR161 (G protein-coupled receptor 161)
- HDC (histidine decarboxylase)
- HTT (huntingtin)
- IREB2 (iron responsive element binding protein 2)
- IRF1 (interferon regulatory factor 1)
- LHFPL6 (LHFPL tetraspan subfamily member 6)
- LSM14A (LSM14A mRNA processing body assembly factor)
- MEST (mesoderm specific transcript)
- NABP1 (nucleic acid binding protein 1)
- NOX4 (NADPH oxidase 4)
- NPR2 (natriuretic peptide receptor 2)
- NRG1 (neuregulin 1)
- PARD3 (par-3 family cell polarity regulator)
- TERF2IP (TERF2 interacting protein)
- TRAPPC6A (trafficking protein particle complex subunit 6A)

Gene list: CPC016 MCF7 6H-isotretinoin-10.0
